LJP005 A375 24H-neratinib-10
Homo sapiens, Enrichr library LINCS L1000 Chem Pert

Set type: genes differentially expressed after treatment with a drug or compound
Resource: https://clue.io/

Up-regulated or higher (106):
AARS1, ABHD4, AHNAK2, ANG, ARHGEF2, ASNS, ASS1, ATF3, ATF4, ATP6V0D1, BLVRB, C6orf62, CBS, CDKN1A, CEBPB, CEBPG, CEP15, CHAC1, COL8A2, CRABP2, CTH, CTSB, CTSD, CX3CR1, CYP51A1,
DCLK1, DDC, DDIT3, DHDDS, DPP4, ERP29, FGG, FHL2, FN1, GADD45A, GARS1, GDF15, GFPT1, GLS, GPNMB, GRB10, GRB7, GSE1, HERPUD1, HMGCS1, HMOX1, HSPA1A, HSPA6, IARS1, IER5,
IFRD1, INSIG1, ITGAM, JUN, KLF2, KLF6, LAMP2, MAP1LC3B, MICAL2, MLPH, MOCOS, MSMO1, MTHFD2, NARS1, NFIL3, NIBAN1, NPC1, NQO1, NUPR1, PCK2, PDZK1IP1, PHGDH, PROM1, PRUNE2, PSAP,
PSAT1, PYCARD, PYCR1, RNF128, RRAGC, S100A11, SCG5, SESN1, SLC1A4, SLC2A3, SLC38A1, SLC3A2, SLC67A1, SLC7A1, SLC7A11, SLC7A7, SPP1, SQLE, SQSTM1, STC2, TFF1, TSC22D3, TXNRD1, UCHL1, UPP1,
VAT1, WARS1, WSB2, XBP1, XPOT, YARS1

Down-regulated or lower (58):
TNS3, HEY1, PFKFB3, SELENOP, SPARC, STMN1, SLC5A3, ALDH1A3, KRT17, CD24, PMEPA1, MYB, TSPAN8, SERPINE2, PCLAF, ADD3, SEMA3C, ANOS1, ERBB3, KRT6A, TCF4, CCNF, DDX3Y, COL4A3, TSPAN13,
GRAMD2B, TRIM28, FEN1, ZCCHC24, CEMIP2, LTBP3, FSTL1, PRSS21, ATAD2, FABP7, RGS2, CCNB2, FPGS, NFIB, EDNRB, PLAT, COL9A3, CTNNAL1, ITGB4, MGP, CXCL13, IL13RA2, WWTR1, SFN, IGFBP7,
CSGALNACT1, PTPRZ1, COL4A2, DPYSL3, KDM1A, AKAP7, IGFBP5, LRRC17
